# BD-32-GI59_1uM

Organism: Homo sapiens
Source: Harmonizome dataset NIBR DRUG-seq U2OS MoA Box Gene Expression Profiles
Set type: drug perturbation
Association: gene-drug perturbation associations by differential expression of gene following drug perturbation
Measurement: gene expression by RNA-seq

Dose=1uM, 2-[1-[3,5-Di(propan-2-yloxy)phenyl]-3-ethyl-7-methoxyisoquinolin-6-yl]oxyethanol, Phosphodiesterase IV Inhibitors targeting PDE4A, PDE4B, PDE4D (Novartis, 9954871)

Increased expression (29):
GAPDH, PHPT1, FAU, APRT, COX6B1, HSPB1, ELOB, ERVW-1, UBB, NDUFA3, RPLP2, RPS9, DDTL, TBCB, FRG2, BLVRB, UBC, C19orf33, MZT2B, NDUFS8, TIMP1, RPS15, SSR4, TUBA1B, EIF3G,
MRPL13, PSMB6, PSMC3, GSTP1

Decreased expression (2):
RGS19, TOR1A

Link: https://pubchem.ncbi.nlm.nih.gov/compound/9954871
